# BRD-A19500257_geldanamycin_NCIH1694_6.0_h_10.0_um

Organism: Homo sapiens
Source: Harmonizome dataset LINCS L1000 CMAP Signatures of Differentially Expressed Genes for Small Molecules
Set type: small molecule perturbation
Association: gene-small molecule associations by differential expression of gene following small molecule perturbation
Measurement: gene expression by L1000 assay

Increased expression (95):
DDIT4 IER5 HMOX1 PMAIP1 MMP13 EPRS1 IGL SLC1A5 SHMT2 ENTPD1 IFRD1 HSPB1 HSPH1 CHAC1 CBS ASNS MANF SLC33A1 HSPA6 EIF1 XBP1 INHBE HYOU1 DDIT3 DNAJB1
AZGP1 FN1 HSP90B1 NVL TRIB3 SARS1 CYTIP VEGFA HSPA1A RCBTB2 HSPD1 DUSP14 VCAM1 SST DNAJB9 HSPA2 CLDN10 MFAP5 TARS1 SLC39A14 WARS1 TNFSF10 SLC35B1 CARS1 KRT18
OSER1 MEST RGCC S100A14 SLC7A11 IGLJ3 CXCL13 FUT1 PCK2 YARS1 LPAR6 CALR ATP9A NIBAN1 FKBP11 PDIA4 TSC22D3 CEBPB SLC1A4 1060P11.3 NUPR1 TWF2 JCHAIN HSPA13 MAFF
LARP6 ARG2 HSPA5 CRISP3 TNNT1 AARS1 PSAT1 ATF3 MAGT1 SERPINH1 SLC38A2 CLDN3 HLA-DQA1 RGS1 IGKV4-1 CD55 ASS1 HERPUD1 IGLV2-23 PLOD2

Decreased expression (40):
- APOD (apolipoprotein D)
- BASP1 (brain abundant membrane attached signal protein 1)
- CCNF (cyclin F)
- CLTC (clathrin heavy chain)
- CRH (corticotropin releasing hormone)
- DACH1 (dachshund family transcription factor 1)
- DKK1 (dickkopf Wnt signaling pathway inhibitor 1)
- FABP5 (fatty acid binding protein 5)
- FLRT2 (fibronectin leucine rich transmembrane protein 2)
- GPX3 (glutathione peroxidase 3)
- HOXC6 (homeobox C6)
- IGF1 (insulin like growth factor 1)
- IL13RA2 (interleukin 13 receptor subunit alpha 2)
- JPT1 (Jupiter microtubule associated homolog 1)
- KIAA0485
- MARCKSL1 (MARCKS like 1)
- MTERF3 (mitochondrial transcription termination factor 3)
- NEFH (neurofilament heavy chain)
- NFIB (nuclear factor I B)
- NREP (neuronal regeneration related protein)
- NUP62 (nucleoporin 62)
- OXA1L (OXA1L mitochondrial inner membrane insertase)
- PDLIM1 (PDZ and LIM domain 1)
- PNMA8A (PNMA family member 8A)
- PRPF4 (pre-mRNA splicing tri-snRNP complex factor PRPF4)
- PTGDS (prostaglandin D2 synthase)
- PTN (pleiotrophin)
- RRS1 (regulator of ribosome synthesis 1)
- SFN (stratifin)
- SLC35E3 (solute carrier family 35 member E3)
- SLC75A1 (solute carrier family 75 member 1)
- SMS (spermine synthase)
- ST3GAL5 (ST3 beta-galactoside alpha-2,3-sialyltransferase 5)
- STC1 (stanniocalcin 1)
- TFAP2B (transcription factor AP-2 beta)
- TFPI2 (tissue factor pathway inhibitor 2)
- TLE1 (TLE family member 1, transcriptional corepressor)
- TM4SF1 (transmembrane 4 L six family member 1)
- ZBTB18 (zinc finger and BTB domain containing 18)
- ZNF185 (zinc finger protein 185 with LIM domain)
